Organism: Mus musculus (genes given as human orthologs)
Source: Harmonizome dataset RummaGEO Gene Perturbation Signatures
Set type: gene perturbation
Association: gene-gene perturbation associations by differential expression of genes across RNA-seq samples from NCBI GEO
Measurement: gene expression by RNA-seq

Increased expression (329):
CORO2A, RORA, TKTL1, BANP, G2E3, CFAP157, DAAM1, KMT5B, GUCY1A1, KIF3A, IL2RA, PPM1E, ZC3H12D, PDE7A, SLC16A2, TRPM7, GK5, ALDH6A1, MAP2K4, DOP1A, CTSC, NFKBIA, MTMR1, ACAP2, ZBTB16,
LIMCH1, UPRT, ARRB2, AMPD3, SCEL, TRIB2, SPDEF, TSPAN32, PIP4K2A, MYH10, TSC22D3, PDCD4, PGAP1, ENC1, EIPR1, DZIP1, HACD2, ADAMTS5, LSR, AKAP12, TAOK1, GUCY1B1, BTBD7, VPS54, CCDC9B,
SMARCA1, PLCD3, SEPTIN8, SYTL3, NOD1, ARHGEF3, PIK3IP1, BBX, RAPGEF2, ZFP1, NARS2, ARHGAP12, DIPK1B, ITPR1, TRIO, SGK3, B4GALT4, KLHL11, BRAF, ANKRD55, USP3, LRRK2, GALC, SYTL4, FMNL2,
BUB1B, MAS1, OSBPL3, GPR65, ZFC3H1, UBE2E2, EFR3B, OTUD4, RESF1, AFF4, SH3RF1, ZEB2, MKLN1, SAP30, DCLK2, SPON2, SPATA13, ZDHHC21, KEL, STAB2, STK17B, RBSN, CD160, ATXN3, WDFY2,
FKBP5, LRRC32, AFDN, ACO1, DYRK2, CYTIP, DAZL, RAB40B, SLC43A2, ARID5B, BMPR1B, ZDHHC15, EPC1, PDE3B, SH3BP5, CREBRF, HOXC4, ELFN1, THNSL2, PARD3B, ID2, SBF2, CDC14A, LMO7, EDARADD,
IL10RA, TXNIP, PJA2, HYCC1, DUSP6, KIF1B, DYNC1LI2, CAMKK2, MAP3K5, TRIM24, SELENOP, PRKAA1, SPRY4, MXD4, OR2K2, BMPR2, SESN3, NRIP1, ERC2, SKIL, UHRF2, CENPN, C1orf216, ST18, ID1,
SETD7, PDGFRB, STRA6, DPF1, DEPTOR, PRKCH, UBXN2B, TMTC4, REEP1, PLET1, ETV5, MYO1E, NR3C1, SCART1, FZD5, GZMA, PTPRB, GGCT, SMAD7, RCOR3, SIPA1L2, SLF2, NFAT5, PIAS3, RMND5A,
TMEM64, ITPK1, AGL, PIK3R1, KCNN3, RAB3IL1, DGLUCY, TTN, MACIR, SEMA6B, SOX6, HOOK3, DHRS7, OGA, RICTOR, ZBTB38, TRIB1, KCNJ15, MROH2A, CYTH4, EIF2AK3, SLC8A1, HHAT, CDK19, FOXO1,
TAF2, OSBPL11, LHFPL1, CCND1, USP46, RNF11, FMO1, WLS, ZBTB41, OR4P4, CCR7, PTPN21, TNRC6A, BOD1L1, ARHGAP31, ATP6V1G3, SLC25A30, GPSM1, ANKRD31, ECPAS, MASP1, RGCC, TUT4, BTNL2, TMEM178B,
PER1, NKD1, ELK3, SEC14L1, CTTN, JCAD, PHACTR4, TSPAN9, POLG, SEPTIN3, KDM3A, SIPA1, PRAM1, CCNT2, TSPAN13, MAF, GDF11, RAB22A, SORBS1, PCDHB14, TRIM14, SMURF2, TAB2, MAP7D2, PLOD2,
AKAP13, TNFSF8, ABCB1, DMXL1, ADGRG5, BACE1, GOLGA3, RPS6KA5, DDIT4, SLC30A1, LIX1, IFNGR1, AXIN2, GJB6, IFI35, COPS3, RRAS2, INPP4A, SPATA24, SEMA4A, ZNF536, MTMR6, BLMH, RFX3, ADAM22,
SAMD9L, ATP2B4, BMF, HAVCR2, MAP3K4, SVEP1, FRAT2, WIPF1, ARHGAP42, NIN, PARM1, SEMA3A, CDYL2, NEDD9, EXT1, CPEB4, ARFGEF1, PRKCD, ZNF329, TMEM65, SLC25A1, USP18, MED13L, MCTP2, MAGI3,
KBTBD11, FRMD4B, BCL2L11, LGR6, REL, DNAAF9, PCNX4, RBFOX2, KRTCAP3, FANCI, KDF1, AOPEP, H2AC20, PLXNC1, ARHGEF12, TBC1D14, ATOH7, NAV2, CNTRL, TSPYL2, ZNF704, TRIP12, RNF149, HIF3A, KIAA0232,
ETFDH, PTPN22, ANKRD16, LMO4

Decreased expression (334):
ABLIM1, ACAA2, ACE, ACOT7, ACSM4, ADGRG1, ADSL, AGFG2, AGTRAP, AHCYL2, AK2, ALDH18A1, AP3B1, AQP11, ARF4, ARPP21, ASNS, ATF4, ATG9B, AUP1, B4GALT1, BCAT1, BCL11B, BCL7A, BID,
BMP7, BRIP1, BSG, BTG2, C1orf210, CALR, CAMKK1, CBFA2T3, CD2, CD3D, CD3G, CD55, CD6, CDC42EP3, CDCA7, CDIN1, CDV3, CENPO, CHAC1, CHAF1B, CHLSN, CHSY1, CIAO2B, CNOT8, CNP,
CNPY2, CNPY3, COA8, COL15A1, COLQ, CORO2B, COX7A2L, CPSF4L, CRACDL, CRYBA1, CS, CSRP1, CTH, CTNND2, CWH43, CYBA, DDX49, DESI1, DIO1, DIS3L, DNTT, DOCK5, DRAM1, DTX4, DUSP1,
DUSP10, DUSP14, E2F1, E2F2, E2F4, ECI2, EDEM1, EEIG2, EGLN3, EIF1B, EIF2D, EIF4EBP1, ELAVL4, ELFN2, EMX2, ENDOU, ENGASE, ESM1, ESPNL, ETS1, ETS2, FAM163B, FAM216A, FAM43A, FBXW8,
FOXB1, FSD1, G3BP1, GABARAP, GALNT12, GARS1, GART, GFI1, GINS2, GOLT1B, GPR17, GRHL3, GTF2H4, H2AC25, HAX1, HDAC4, HDGF, HERPUD1, HMGCS2, HOXA13, ICAM2, IFI27L2, IFNGR2, IL7R, IMPA2,
IMPDH2, ING5, INIP, INSL5, IPO5, IRF4, ITGA6, KANSL1L, KLF3, KREMEN1, LAT, LBH, LDHB, LGALS1, LGALS9, LHX8, LIG4, LMAN2L, LONRF1, LVRN, MAPKAP1, MARCKS, MBP, MCAM, ME2,
MEA1, MED18, MESD, METTL1, METTL6, MGAT3, MGAT4A, MIA2, MRPL12, MRPS27, MTF2, MTHFD1, MUC20, MUC6, MYB, MYBL2, MYC, MYO5B, NABP1, NAXD, NCK2, NDRG1, NDUFS8, NECAB3, NEDD4L,
NEURL1B, NMRAL1, NNT, NOC2L, NOP10, NOP14, NRP1, NSG2, NTN1, NUDT19, NUDT3, NWD1, OR4K5, OSTM1, OXNAD1, P2RX1, PAGR1, PALM, PALM2AKAP2, PAPSS2, PAQR5, PARP9, PDCD2L, PDE12, PDE4B,
PDLIM1, PHLDA1, PIK3R5, PITPNM2, PKN3, PLEKHA2, POLD2, POU6F1, PRELID1, PRLR, PRMT7, PRPS2, PRRT1, PRSS57, PSAT1, PSMD9, PSPH, PTCRA, PTP4A3, PTPN7, PYCR2, PYCR3, QSOX2, RABGAP1L, RACK1,
RAD54L, RAD9A, RAG1, RAPGEF4, RASGRP1, REST, RFFL, RGMB, RGS14, RHOH, RITA1, RORC, RPL29, RPL7L1, RPLP0, RPS10, RPS16, RPS28, RPS5, RPS6KL1, RRAGD, RRP1B, RTN3, RTP1, RUNX1,
S1PR2, SCARA3, SCN2B, SDF2L1, SELPLG, SEPHS2, SERPINE1, SGIP1, SLA2, SLAMF6, SLAMF9, SLC11A2, SLC16A1, SLC16A10, SLC16A5, SLC22A3, SLC25A17, SLC3A2, SLC5A9, SLC7A11, SLCO3A1, SMIM20, SOCS1, SORD, SPATA6,
SPATS2, SPEG, SPIB, SPINT2, SRM, SRP68, SSBP3, ST6GAL1, STAMBPL1, STC1, STC2, STIM2, STK32C, TAB1, TAF5L, TAL1, TAMALIN, TAPT1, TBC1D8, TCEAL3, TDRD5, TENM1, TGIF1, THY1, TIAM1,
TLE3, TMEM120B, TMEM186, TMEM45A, TMEM50B, TMEM97, TNFAIP3, TNFRSF8, TPST1, TRAM1, TRAPPC3, TRIB3, TRIM2, UACA, UBA2, UBE2M, UHRF1, UTP25, UTP4, VEGFA, VEGFB, VPS53, WDR36, WDR70, WDR77,
WTIP, XRCC6, XYLT1, YARS1, ZBTB18, ZDHHC14, ZMAT3, ZMYND19, ZSWIM3

Set: GSE115363_2_v_5_esrrb_mouse
shesrrb dmso (rna seq) background strain fvbn tal1/lmo2 thymic tumor cell line rnai knockdown vs shesrrb dex (rna seq) background strain fvbn tal1/lmo2 thymic tumor cell line rnai knockdown (RummaGEO, )
Study: GSE115363
Link: https://rummageo.com/term-search?q=GSE115363
